Mirna Targetome Hippocampal Rip-Seq GSE65543 1
Mus musculus, Enrichr library RNAseq Automatic GEO Signatures Mouse

Study: GSE65543
Set type: genes differentially expressed between conditions of a GEO RNA-seq study

Up-regulated or higher (250):
4930444P10Rik, Abcb6, Actr6, Adamts14, Agbl3, Ak7, Ak9, Aldob, Alms1-ps1, Amot, Angpt1, Ankfn1, Anxa2, Anxa3, Ap3s1, Apex2, Apoc1, Aqp4, Arhgdib, Arl16, Arl6, Atg5, Atp11b, B2m, Bbs10,
BC002163, BC026585, Brca1, C1qa, C1qb, C1qc, Ca9, Catip, Ccdc121, Ccdc162, Ccdc40, Ccdc81, Ccl25, Cd53, Cdhr3, Cebpzos, Cfap251, Cfap299, Cfap410, Cfap43, Cflar, Chst9, Cib1, Cimip2b, Cimip5,
Cngb1, Col6a1, Cops9, Coq8b, Cpq, Cpxm1, Crocc2, Ctss, Cxcr4, Cybrd1, Cyth4, D430019H16Rik, Dcdc2b, Dimt1, Dnah10, Dnah12, Dnah6, Dnajb13, Drc11, Dynlrb2, Dynlt2b, E2f5, Eme2, Epcip, Eps8l3,
Erhrt-ps, Erich2, Esyt3, Fabp7, Fam107b, Fcgr3, Ferry3, Fgf2, Fgfrl1, Fhl1, Frmpd2, Fubp1, Gfap, Ggh, Ginm1, Glipr2, Gm12715, Gm13340, Gm13341, Gm14295, Gm14399, Gm21769, Gm28438, Gm6863, Gm9843,
Gmfg, Gngt2, H2-Q7, Hbegf, Hmgn2, Hrk, Hypk, Ifit3, Ifit3b, Ints10, Irf1, Irf5, Itpkb, Katnbl1, Kif6, Lca5, Lipo3, Lipt2, Lrguk, Lrrc43, Lrrc51, Lrrc57, Lrrc74b, Lrrc78, Ltbr,
Ly6c2, Ly86, Lyn, Mapk15, Megf6, Meig1, Mfap3l, Mob1a, Morn5, Mov10, Mrps6, Mrto4, Ms4a6c, mt-Nd1, mt-Nd2, mt-Nd4l, mt-Nd5, N4bp2, Naprt, Nckap1l, Nherf1, Nhlh2, Nhsl1, Nim1k, Nme9,
Nvl, Olfml3, Optc, Otof, P4ha2, Pam16l, Parp3, Pcdhgc3, Pcgf6, Pdpn, Pet100, Plce1, Plekhf2, Polr2d, Ppdpf, Ppfibp1, Ppil6, Ppp1r17, Ppp1r36, Prrx1, Psmb8, Psme2, Ptprc, Rad9b, Rarres2,
Rasl10a, Rbp1, Rexo2, Rln1, Rnf25, Rpain, Rpe, Rpgr, Rpl27-ps3, Rpl35rt, Rpp14, Rwdd3, S100a6, Saxo4, Sec61b, Selenos, Sf3b6, Sft2d3, Sirt7, Slc14a1, Slc14a2, Slc22a4, Slc25a15, Slc7a2, Slfn8,
Smpd2, Sox9, Spag16, Spmip6, Sqor, Srp19, Srsf1, Srsf3, Srsf7, Stard3nl, Stoml3, Sumf2, Tead3, Tekt1, Timcc, Timm10, Tmem107, Tmem126a, Tmem176b, Tmem212, Togaram2, Traf1, Traf3, Trak2, Trappc2b,
Trim12c, Trim17, Trim30d, Tsga10, Tspan6, Ttc21a, Ttll6, Tubb2b, Tyrobp, Uba7, Ucma, Upk1b, Vamp8, Vsig10l, Zbtb26, Zbtb35, Zfc3h1, Zfp423, Zfp521, Zfp57, Zfp811, Zfp958, Zfp968-ps, Zic5, Znrf2

Down-regulated or lower (250):
Aatk, Abca12, Abcb9, Acap3, Ache, Ackr1, Acsl5, Actr8, Adam23, Adm, Adrb1, AI837181, Aldh1b1, Alox12b, Alox8, Ankrd9, Apol8, Arl4c, Asah2, Asap1, Bcat1, Bend6, C1qtnf4, Cables2, Cabyr,
Camk2g, Capn1, Casz1, Cbx4, Ccdc136, Ccdc184, Ccdc92, Ccdc92b, Ccer2, Ccsap, Cdh18, Cdr1, Cdr2l, Chrna4, Chrnb3, Chst12, Ckmt1, Cnnm2, Cntn3, Coro2a, Coro7, Cplx1, Cplx3, Cpm, Cyfip2,
D17H6S53E, Dact2, Daglb, Ddit4l, Dhcr24, Dkk3, Dmrt2, Dusp7, Dynll2, Egln3, Egr3, Eif2ak3, Eif5a2, Emc10, Entpd3, Espn, Esrrg, Erf, Ethe1, Extl1, Fads6, Fam171a2, Fam43a, Fam78a, Fasn,
Fbxo47, Fgf9, Fhod3, Flywch1, Fntb, Frmd6, Fxyd7, Fzr1, Galnt13, Gjd2, Glcci1, Gm16485, Gpr137c, Gpr83, Grhpr, Grm4, Gsg1l, Hapln4, Hdac9, Hipk4, Hsf4, Hunk, Ier5, Ier5l, Igfbp4,
Igsf8, Il1rapl2, Impdh1, Ipcef1, Itgal, Itpka, Jdp2, Jund, Kank4, Kat14, Kcnab3, Kcnh2, Kcnip4, Kcnj11, Kcnj4, Kcnk12, Kcns1, Kctd13, Kctd8, Klc1, Klc2, Klf5, Klhdc8a, Mafa, Krt222,
Lamc2, Larp6, Lgi2, Lipm, Lmo4, Lonrf1, Lrrc20, Lynx1, Mad1l1, Mansc1, Map3k11, Lpcat4, Mcm5, Mlip, Mn1, Mthfd1l, Mtmr7, Myh2, Myh7b, Mypn, Mypop, Nacad, Nat8l, Ndrg4, Ndst4,
Ndufv1, Necab3, Nefh, Ngef, Nhsl3, Nosip, Npsr1, Nrgn, Nudcd3, Nxph3, Nxph4, Olfm3, Oprd1, Osbp2, Osbpl10, Osbpl1a, Pcdhga11, Pcdhga5, Pde4d, Pim3, Pirt, Pkdrej, Plcl2, Plekha7, Plxdc1,
Pou3f1, Ppp1r3f, Ppp2r1a, Pramel12, Rab11fip5, Rap1gap, Rap1gds1, Rassf5, Rell1, Rnasel, Rnf144b, Rnf208, Rph3a, Rpusd1, Rtkn, Rtn4r, Rxfp1, Cabp1, Samd12, Samd5, Satb1, Scn1a, Scn1b, Scn4b, Sdf4,
Sec14l1, Sema7a, Septin8, Sgtb, Sh2d3c, Sh3bgrl2, Shf, Slc25a25, Slc35f1, Slc37a1, Sncb, Sowahb, Spmip4, Spsb3, Srebf2, Srgap1, Srxn1, Stam2, Stard4, Stmn4, Sult4a1, Syngr1, Syt12, Syt2, Sytl2,
Tbc1d2b, Tbc1d30, Tekt5, Them6, Thrb, Tmem151a, Tmem201, Tnnt2, Tomm34, Trabd2b, Trmt9b, Trpv6, Tshz2, Tshz3, Ttc9, Tuba4a, Tubb3, Ubald1, Vamp1, Vsnl1, Vwc2l, Wwp2, Xxylt1, Zfp612, Zswim4
